Gene set: GSE234340_4_v_7_muc2_mouse
Species: Mus musculus (genes given as human orthologs)
Database: Harmonizome dataset RummaGEO Gene Perturbation Signatures
Description: wt control organoids 10 nm il17a 72 hours (il17a 72h intestinal epithelium colonic time intestine vs gli1creert2 alk3 loxp mice muc2 mcherry cells colon (ga3m2 intestinal epithelium positive knockout gli1+ tamoxifen subcutaneous injection time day 30 intestine (RummaGEO, )
Study: GSE234340
Link: https://rummageo.com/term-search?q=GSE234340
Set type: gene perturbation
Association: gene-gene perturbation associations by differential expression of genes across RNA-seq samples from NCBI GEO
Measurement: gene expression by RNA-seq

Increased expression (752):
AARSD1, AATF, ABCG1, ACAD10, ACAD8, ACAT1, ACKR3, ACSS1, ACTR5, ACY1, ADAM11, ADAMTS17, ADAMTS3, ADGRD1, ADGRE1, ADGRE5, ADGRG1, ADGRG2, ADPRS, AIRIM, AK7, AKIP1, ALG1, ALOX5AP, AMHR2,
AMIGO3, AMZ2, ANGPTL2, ANKRD23, AP1AR, APMAP, APOE, ARFGAP1, ARFIP2, ARFRP1, ARHGAP24, ARHGEF28, ARL4D, ARL6IP4, ARSG, ASPSCR1, ASS1, ATF3, ATOH1, ATP6AP2, AXL, B3GALT2, B3GNT6, B3GNT9, B4GALT4,
BACE2, BAG1, BCCIP, BCKDHB, BCL2, BCL2L10, BCL7C, BCLAF3, BEND5, BEND7, BEST2, BET1L, BEX2, BHMT2, BRD2, BRIX1, BTBD10, BTG2, BTRC, C11orf16, C12orf56, C1GALT1, C1orf174, C1QB, C1QC,
C21orf91, C3orf70, CALHM2, CAMKK1, CAMTA1, CAPN3, CAPNS1, CARD11, CARHSP1, CARNMT1, CBS, CBX8, CCDC125, CCDC166, CCDC181, CCDC25, CCDC86, CCN1, CD1D, CD200, CD24, CD36, CD53, CD63, CD74,
CDC16, CDK17, CDK5RAP3, CELA1, CENPS, CEP126, CFAP299, CFAP45, CFDP1, CGGBP1, CGREF1, CHCHD6, CHPF2, CHRD, CHRM1, CHRNA1, CHST13, CHST4, CIITA, CIMIP2A, CITED4, CKAP4, CLDN2, CLDN9, CLEC14A,
CLEC4D, CLEC5A, CLINT1, CMSS1, CNMD, CNOT4, CNPY3, COASY, COG2, COQ2, COQ7, COQ8A, COX6B2, CPQ, CRACDL, CRACR2A, CRACR2B, CRCP, CREB3L1, CREB3L4, CSPG4, CSRP1, CSRP2, CSTF1, CTCF,
CTNNBIP1, CTU2, CTXND1, CYP21A2, CYP4V2, CYTH3, DAPK1, DBR1, DCPS, DDRGK1, DDX27, DDX39A, DDX39B, DELE1, DMTN, DNAAF2, DNAJA4, DNAJB1, DNAJC15, DNAJC25, DPH5, DPM3, DUSP1, DUSP12, DUSP2,
DUSP22, DYNC1I1, DYNLT4, EARS2, EBPL, ECSIT, EEPD1, EGF, EGR1, EGR2, EGR4, EHF, EIF3J, EIF4A3, EIF6, ELAPOR1, ELF2, EMC8, EMILIN1, ENHO, ENY2, EPC1, EPC2, ERI3, ERLEC1,
ERLN, ERMN, EVA1A, EXOC3L2, EXOSC3, EXOSC5, EYA2, F13A1, F2RL3, F7, FAM107B, FAM133B, FAM174B, FAM229A, FAM3D, FAP, FAXDC2, FBXO21, FBXO31, FBXW4, FECH, FFAR2, FFAR4, FGFR3, FGFR4,
FGR, FLRT2, FN1, FOS, FOSB, FPGS, FPGT, FRA10AC1, FRAT2, FRMD3, FRY, FSD1L, FSTL4, FUCA1, FUT4, FXYD3, GADD45G, GALNT10, GALNT12, GAR1, GARIN4, GAS6, GDE1, GFM1, GHRL,
GJB1, GJB3, GJC2, GLDC, GMDS, GNAI1, GNB4, GNE, GNG10, GNL2, GOLGA5, GOLM2, GOLT1B, GORASP2, GPNMB, GPR155, GPR180, GPR27, GPRC5B, GPS2, GPSM1, GRAMD1A, GRID2, GRIN2D, GRK2,
GRK3, GSTK1, GTF2A1, GZMM, H2AZ2, HEMK2, HEPACAM2, HES6, HFE, HGH1, HK3, HLA-DQA1, HMGN5, HNMT, HOXA3, HPD, HSD11B2, HSPB7, HSPB8, HTATSF1, ICA1, IER2, IGF2BP1, IKBIP, IL1B,
IL1R2, IL2RG, IL4R, ILKAP, IMPDH2, INPP5D, INSRR, INTS12, INTS14, IPO8, IQCN, IRAK3, IRF1, IRF8, ITFG2, ITGB2, ITGB8, IVD, IVNS1ABP, JADE2, JUN, KANK4, KAT2A, KCNE3, KCNK1,
KCNK13, KCNN4, KCTD14, KCTD5, KDELR3, KDM8, KDSR, KIT, KLF15, KLF2, KLF5, KLHDC8A, KRT15, KYAT3, LAG3, LANCL1, LAP3, LCT, LDAF1, LDB1, LDHB, LDLRAD4, LHPP, LIMCH1, LIMK2,
LIPT2, LLPH, LMAN1L, LPCAT2, LRG1, LRMDA, LRPAP1, LRRIQ3, LYPD6B, MACO1, MAFK, MAGED2, MAN2B1, MAPK9, MAPT, MARCKSL1, MARCO, MATN2, MBD3, MCEMP1, MCOLN2, MCUB, MED9, MEOX1, MEPCE,
METTL1, METTL14, METTL25, MIMS2, MIOS, MIXL1, MLF1, MMEL1, MMP2, MMP9, MOB2, MOB3C, MON1A, MRGPRE, MRI1, MRPL52, MSL2, MTA1, MTCH1, MTG1, MYB, MYCN, MYD88, MYLIP, MYO3A,
MYOT, NAGLU, NCALD, NCKAP5L, NDE1, NDUFAF7, NDUFAF8, NFATC1, NFATC2, NGDN, NHERF2, NHLRC1, NHP2, NKAPD1, NLE1, NLN, NLRC5, NLRP3, NOA1, NOD1, NOP16, NOP58, NPM3, NR2C2AP, NR4A1,
NR4A2, NRBP2, NSMAF, NSUN5, NT5M, NTN5, NTPCR, NUAK2, NUP42, NXT1, OFD1, OGN, OSBPL7, OSGEP, OSMR, OTULIN, OVOL2, P2RX1, PA2G4, PABPN1L, PALMD, PAM16, PAN3, PARD6G, PCCB,
PCK1, PCSK7, PDCD2, PDE2A, PDE8A, PDIA3, PDIA5, PEDS1, PEMT, PES1, PEX39, PEX7, PGAM5, PGBDF, PGGHG, PGM3, PGS1, PHACTR2, PHF14, PHYHIP, PIGK, PIGT, PIGV, PIK3CG, PIM3,
PINX1, PITHD1, PIWIL4, PKIA, PLAC8L1, PLD4, PLEKHG5, PLK1, PLP1, PLPP1, PLXNC1, PMEPA1, PMM2, POC1A, POLE3, POLR1G, POLR2F, POLR3D, POLR3E, PPAN, PPP1R15A, PPP1R1B, PPP1R27, PPP2CB, PPP2R2D,
PREX1, PRKD1, PRKRIP1, PRMT9, PRODH, PRPS1, PRRT1B, PRUNE2, PSMB8, PSMB9, PSMD7, PSMG1, PSMG4, PTGER4, PTOV1, PUS1, QSOX1, QTRT1, R3HCC1, RAB27B, RAB37, RAB3D, RAB43, RABEPK, RAE1,
RAMP1, RASD1, RBCK1, RBM34, RBM43, RBP4, RCBTB2, RCC1L, RCL1, RCN1, RCN2, REEP5, RETNLB, RFC3, RGS1, RGS16, RHBDL3, RHOJ, RIOK1, RIPPLY1, RLBP1, RNASEH1, RNASEH2B, RNASET2, RNF144B,
RNF146, RNF186, RNF220, RNF227, RNF39, RNF8, ROR2, RPAP3, RPL13, RPL36A, RPP25L, RPS23, RSAD2, RTCB, RTN4R, RUMY1, RUSF1, SAMHD1, SAP30BP, SAR1A, SARS2, SCARA5, SCML2, SCNN1B, SCYL1,
SCYL3, SDC2, SDC3, SDSL, SEC62, SGSM3, SHF, SHH, SHLD2, SHMT1, SIDT1, SLA, SLBP, SLC12A8, SLC15A2, SLC25A15, SLC25A16, SLC27A1, SLC35A1, SLC39A11, SLC39A7, SLC43A1, SLC43A2, SLC48A1, SLC71A1,
SLC7A4, SMCO4, SMIM10L1, SMIM11, SMIM14, SMIM5, SNX1, SOCS3, SOWAHC, SOX9, SPATS1, SPATS2L, SPP1, SPRYD3, SPSB3, SRF, SRP19, SRSF7, SSC5D, SSH3, SST, ST3GAL3, ST6GAL1, STAT3, STIM2,
STX17, STX5, SUMF1, SURF2, SURF6, SWSAP1, SYBU, SYCE1, SYNE4, SYNGR2, SYT10, SYTL4, TAF5L, TAP2, TAPBPL, TARS3, TASP1, TAT, TATDN2, TBC1D19, TBC1D20, TBC1D8, TCEAL8, TEDC2, TEKTIP1,
TERF2, TFB2M, TFPT, THBS1, THG1L, TIFA, TIMM10, TIMM17B, TINAGL1, TLR8, TM9SF3, TMC5, TMCO4, TMED3, TMEM117, TMEM139, TMEM156, TMEM163, TMEM165, TMEM181, TMEM186, TMEM218, TMEM219, TMEM250, TMEM26,
TMEM266, TMEM38B, TMEM45A, TMEM59, TMEM87A, TNFAIP8, TNIP2, TNRC18, TOMM5, TOR1AIP1, TPD52L1, TPPP3, TPSG1, TRIM10, TRIM21, TRIM3, TRIM72, TRIR, TRMT1, TRMT10C, TRNAU1AP, TSEN15, TSFM, TSLIG3B, TSNAX,
TSPAN6, TSR2, TTC17, TTC39A, TTLL11, TULP2, TUSC1, TXNDC11, TXNDC12, TXNDC5, TYMS, TYROBP, UBXN10, UCHL5, UFC1, UFSP1, UNC5CL, UPF3A, URI1, URM1, UTP14A, UTP25, VAV1, VCPKMT, VEZF1,
WARS1, WDR41, WDR73, XAB2, XBP1, XTBD1, YIPF6, YWHAQ, ZBTB48, ZBTB8A, ZC3H8, ZCCHC8, ZER1, ZFP1, ZFP36, ZG16, ZKSCAN4, ZNF18, ZNF212, ZNF25, ZNF593, ZNF664, ZNHIT6, ZPR1, ZSCAN21,
ZSCAN25, ZXDC

Decreased expression (613):
UHMK1 LRP2BP USP12 LDHA FADS6 HCCS SLC11A2 MYO7B RHPN2 NEIL1 CCK KCNMB2 B4GALT6 AP3B1 FCAMR EEA1 ABLIM2 HMG20A NTRK1 GLIS2 BCAM PKMYT1 DSG3 SCUBE3 ARL5A
TRPM6 PGAM1 SEMA3C GSK3B TCF25 MID2 BTBD3 TLL1 RCOR2 CHM TNFAIP1 ME2 PKLR RCOR1 MOSPD2 TGFBR3L SLC39A4 EPHA2 LTBP3 ALDH1L2 NEFM RAB11FIP1 KCNT1 IL1RN PCGF3
RTN4 RPS6KA3 ZNF174 LMNTD2 GRHL3 MAP2K4 AGGF1 OGT STAT6 P4HA2 IDH1 IL36G ANKIB1 TNFRSF12A LUZP1 KLHL2 TMEM106B PPP1R13L PDGFA FBLN7 XIAP SETD7 LRRN3 NHSL1 CLCF1
SLITRK5 ANKRD50 CA9 HPSE CTSH MACC1 TUBB4A ETV3L ISL1 INSIG1 PPP2R5D UNC80 TSPAN7 ABCC3 KIAA0040 BTC SYT12 USP32 CDC42EP2 MROH1 ATXN2L EGLN1 MYOM3 NPPB RIMBP2
ZDHHC21 NES ROCK2 JSRP1 TREX2 GRIN1 MYO6 STAG2 TNFSF12 TSPAN2 RDH10 VDR LPCAT4 DNM1L SPMIP3 CPLX1 CCDC6 DOCK6 PFKFB3 GALM PIGN NBEAL1 CYP26B1 PPP1R12A XPNPEP1
INSL5 EPOP PGLYRP1 BIN1 ALDOA SFI1 DHCR7 SLC5A3 KDM7A INPP5J TMEM170B AGA-DT ANK2 APLNR NEFL SLC38A11 MAGI3 HPSE2 HIVEP2 P2RY14 ABCD3 KIF1A MXI1 LRP11 MICALL2
ETV3 FHIP1B ADAP1 ATXN2 RHBDD2 HAS1 APBB3 LAMC1 GDAP1L1 C15orf62 DEPDC7 GAPDH PGM1 MAP4 TUBGCP4 OCLN ARMCX2 CGN ERO1A PADI3 KIAA0232 NOL4 PITPNM1 IL17RB BCL2L11
OXSR1 ALDOC EPB41L1 BHLHA15 PSD4 PBX4 IL2RB SMAD2 TRIO NOS2 SLC7A11 CDH17 EFNB2 TBC1D24 CNTNAP1 ADORA1 SMCR8 TPI1 RFX6 VPS35 PIP5K1A MAGI2 TMEM212 IGF2BP2 USP35
SNAP25 RRAS ITGB5 UPK3A TNFRSF10B E2F3 WFS1 RLF EZR RGS11 ANXA4 RAP2B SLC25A37 LSS STAB2 ZNF217 DOCK4 CLSTN2 SPRED3 PHLDA1 CRY1 TRIP10 IFNAR1 CAP1 PKM
MAB21L3 CYSRT1 NEUROD1 UBA3 COL9A2 ASCL1 NABP1 CLASP1 SLC67A2 GMIP SEMA4B ATP2B1 SLC9A4 SNRPN DSG2 TLE6 ZFP57 PALS1 CCL28 SCRT1 ZC3HAV1 EDC3 FGF19 FEV SPECC1
ALS2CL LACC1 AGFG1 CERS6 BMP2 ANK3 RNF24 SMTNL2 ATG9B PTPN3 SOS2 MAP3K2 TFE3 WWP1 OR51E2 PFKP ENTREP1 RRAS2 SCG2 AK4 ANXA6 PAPPA2 VLDLR IQSEC2 IFNLR1
RAP1GDS1 FHIP1A HNF1A FLNB SEZ6L2 MKRN2OS FGFBP1 IVL OGDHL ACSS2 IRAK2 REEP3 HMGN3 WWC1 IGSF3 RELCH PDK1 KIF23 GUCY2F TERT CHAC1 EPHX1 CAPN5 DUOX2 SYT13
AP1S3 TKFC PRMT2IP RNF19A TLCD1 MYO1D NSDHL SQLE TRIM25 EPM2AIP1 ADSS2 CYB5B KCTD11 TNIP3 BAAT SLC16A1 TRIB3 NFAT5 KDM3A PDCD6IP IDI1 UNC13A WDR26 TMEM151B SGIP1
GCLC COA5 ESYT2 HPCAL4 TMOD2 DPPA5 KRT5 FGD6 OXSM SEC14L2 MPP1 HNF4A GPRIN3 CAVIN1 CELF3 PIK3C2A SLC38A6 PHOX2B TNFAIP3 AGRN IFNGR1 GPD2 SAMD4A RBFOX1 ACSL5
CYP1A1 GRPEL2 SEZ6L PANK3 SLC30A4 RNF125 GRM5 PPP2R5B CCSER2 MAPK6 VEZT PLXNB2 HMGCR OTUD7B MAPK1IP1L GBE1 AP2A2 ETV1 ADARB2 DNAI7 SAMD9L ARHGAP42 GPRC5D AP1S2 FOXO1
FAT1 P4HA1 SLC39A14 VSTM5 UBA2 SLC25A48 PNPLA6 PROK1 SLC30A9 TBC1D1 HSPA4L ABCC1 KCNH7 SNX25 KIF21B NEURL1B MAFG PTBP3 FOXO3 IGSF1 IMMT CA13 MYO5B TJP1 MAL2
SEMA6A LRBA NUP98 APOLD1 EPGN LYNX1 IRF6 NFASC ZSWIM6 SGPL1 PRR15 PPME1 MYH7B PLAUR IGSF9 CACNG4 NOX4 SECISBP2L LMBR1 ZNF608 CXCL16 PLCD3 TMEM236 PNMA8A INSM1
ODAD3 RAP2C RAPGEF2 KIF19 SH3D19 HSD17B4 PSCA PLD1 CLIP3 TBC1D21 SPART LIF HSD17B7 RALGPS2 CCSER1 SOWAHB CORO7 C5AR2 HK1 CERS3 CLTC ARID3B PLS1 ELAVL3 ABHD18
PLA2G3 PPP1CB C4orf17 STON1 EMP2 CHGB RDH11 PPP1R18 CMTM4 RTN1 ARHGAP35 TMEM63C COTL1 TGFA DKK4 SREBF2 NPAS2 MIF JPH4 KIF3A IKBKE MGRN1 SLC38A8 FRK BKGD
TIGAR SYNDIG1L ZSWIM4 PIK3C2B CYBA G6PD SCN3A TXNRD1 MIER2 PDYN STX16 MICAL2 ABCC4 ATCAY FBXW11 OPTN TACC2 SPEM2 CBARP MBD5 NTNG1 MRPL45 CAPZA1 ARHGEF5 TEAD1
LSM14B MAST4 PGAP1 NFKBIZ NAB2 MMP15 GYS1 MSMO1 VEGFA RIN1 STRN KLHL28 CSAD PTPN23 ZBTB7B CAMK2D FBXO2 SLC16A3 ZBTB18 CYFIP1 CNN2 SUSD6 MPZL3 RAPH1 ALKBH5
ACTR3 DCPH1 PARD6B NCOA4 CTNND1 ZNF169 SMARCA1 PGK1 SESN3 SBNO1 GPR162 MTM1 SENP7 DNAJC18 SPOCK1 ADAMTSL5 AHNAK PIGM DGLUCY SLC44A1 SC5D ARHGAP40 CDKL1 SPRED2 PSRC1
SESN2 ELOVL6 LIN7C NPEPPS TSGA10 SLC27A5 LMO7 PLEKHG2 MAPK11 CTSC GNG2 ZNF280B NOCT SACM1L RAI14 SLC35E4 MMP27 ADAM10 TNFRSF11B CYP51A1 HUNK ANKRD34C RSKR SLC16A13 IFFO1
TRIML1 SPACA6 TC2N MTSS1 VOPP1 HMGCS1 KDM5B CD2AP CLEC1B TAFA2 ACSL4 CISH EGLN3 TMEM245 SLC6A9 PFKL ENTPD5 SSX2IP MID1IP1 PLGRKT MATCAP1 TCERG1L LPAR1 OR51C1 DIRAS1
BRIP1 PTGES MOV10 LGALSL TUBB3 MALT1 PLOD2 BNIP3 SFT2D2 RAC3 CSNK1G1 CDS2 GMFB
